Organism: Homo sapiens
Source: Harmonizome dataset Tahoe Therapeutics Tahoe 100M Perturbation Atlas
Set type: drug perturbation
Association: gene-drug perturbation associations by differential expression of gene following drug perturbation
Measurement: gene expression by RNA-seq

Increased expression (100):
- IGFBP3 (insulin like growth factor binding protein 3)
- VEGFA (vascular endothelial growth factor A)
- NKAIN3 (sodium/potassium transporting ATPase interacting 3)
- COL6A3 (collagen type VI alpha 3 chain)
- GBE1 (1,4-alpha-glucan branching enzyme 1)
- SPARC (secreted protein acidic and cysteine rich)
- CDH13 (cadherin 13)
- PLOD2 (procollagen-lysine,2-oxoglutarate 5-dioxygenase 2)
- FNDC3B (fibronectin type III domain containing 3B)
- NAV2 (neuron navigator 2)
- SERPINE1 (serpin family E member 1)
- NDRG1 (N-myc downstream regulated 1)
- BNIP3L (BCL2 interacting protein 3 like)
- HMGCS1 (3-hydroxy-3-methylglutaryl-CoA synthase 1)
- ASPH (aspartate beta-hydroxylase)
- SQLE (squalene epoxidase)
- RBMS3 (RNA binding motif single stranded interacting protein 3)
- KCNMA1 (potassium calcium-activated channel subfamily M alpha 1)
- HDAC9 (histone deacetylase 9)
- GOLGB1 (golgin B1)
- SCD (stearoyl-CoA desaturase)
- LDHA (lactate dehydrogenase A)
- MSN (moesin)
- HLA-A (major histocompatibility complex, class I, A)
- MBNL1 (muscleblind like splicing regulator 1)
- CYP51A1 (cytochrome P450 family 51 subfamily A member 1)
- HSPA9 (heat shock protein family A (Hsp70) member 9)
- EGFR (epidermal growth factor receptor)
- P4HB (prolyl 4-hydroxylase subunit beta)
- HSP90B1 (heat shock protein 90 beta family member 1)
- RUNX1 (RUNX family transcription factor 1)
- ZBTB20 (zinc finger and BTB domain containing 20)
- SLC4A7 (solute carrier family 4 member 7)
- MAGI2 (membrane associated guanylate kinase, WW and PDZ domain containing 2)
- ASAP1 (ArfGAP with SH3 domain, ankyrin repeat and PH domain 1)
- NOTCH2 (notch receptor 2)
- PRELID2 (PRELI domain containing 2)
- TIMP3 (TIMP metallopeptidase inhibitor 3)
- CADM1 (cell adhesion molecule 1)
- FNIP1 (folliculin interacting protein 1)
- ITPR2 (inositol 1,4,5-trisphosphate receptor type 2)
- TMF1 (TATA element modulatory factor 1)
- VEPH1 (ventricular zone expressed PH domain containing 1)
- HSP90AB1 (heat shock protein 90 alpha family class B member 1)
- INSIG1 (insulin induced gene 1)
- SPOCK1 (SPARC (osteonectin), cwcv and kazal like domains proteoglycan 1)
- DST (dystonin)
- ELOVL5 (ELOVL fatty acid elongase 5)
- MACF1 (microtubule actin crosslinking factor 1)
- HIVEP2 (HIVEP zinc finger 2)
- MMAB (metabolism of cobalamin associated B)
- SMYD3 (SET and MYND domain containing 3)
- HERPUD1 (homocysteine inducible ER protein with ubiquitin like domain 1)
- DOCK5 (dedicator of cytokinesis 5)
- LRRC49 (leucine rich repeat containing 49)
- NFE2L1 (NFE2 like bZIP transcription factor 1)
- KDM4C (lysine demethylase 4C)
- ARF4 (ARF GTPase 4)
- LRRFIP1 (LRR binding FLII interacting protein 1)
- FBN1 (fibrillin 1)
- PDIA6 (protein disulfide isomerase family A member 6)
- PCBP2 (poly(rC) binding protein 2)
- ENO2 (enolase 2)
- PGM3 (phosphoglucomutase 3)
- WARS1 (tryptophanyl-tRNA synthetase 1)
- ABI3BP (ABI family member 3 binding protein)
- VPS13B (vacuolar protein sorting 13 homolog B)
- IARS1 (isoleucyl-tRNA synthetase 1)
- HYOU1 (hypoxia up-regulated 1)
- SREBF2 (sterol regulatory element binding transcription factor 2)
- BBX (BBX high mobility group box domain containing)
- SQSTM1 (sequestosome 1)
- CSNK1A1 (casein kinase 1 alpha 1)
- SLC7A11 (solute carrier family 7 member 11)
- DPYD (dihydropyrimidine dehydrogenase)
- WDPCP (WD repeat containing planar cell polarity effector)
- ASCC3 (activating signal cointegrator 1 complex subunit 3)
- EVI5 (ecotropic viral integration site 5)
- HM13 (histocompatibility minor 13)
- RERE (arginine-glutamic acid dipeptide repeats)
- PHC3 (polyhomeotic homolog 3)
- MSMO1 (methylsterol monooxygenase 1)
- VMP1 (vacuole membrane protein 1)
- JARID2 (jumonji and AT-rich interaction domain containing 2)
- GSK3B (glycogen synthase kinase 3 beta)
- CMIP (c-Maf inducing protein)
- CNTN5 (contactin 5)
- SEC61A1 (SEC61 translocon subunit alpha 1)
- ENO1 (enolase 1)
- FDFT1 (farnesyl-diphosphate farnesyltransferase 1)
- ITGA2 (integrin subunit alpha 2)
- PTEN (phosphatase and tensin homolog)
- MYH9 (myosin heavy chain 9)
- SETX (senataxin)
- FER (FER tyrosine kinase)
- ATXN1 (ataxin 1)
- SKAP2 (src kinase associated phosphoprotein 2)
- GOLGA4 (golgin A4)
- COL4A1 (collagen type IV alpha 1 chain)
- PHLDA1 (pleckstrin homology like domain family A member 1)

Decreased expression (100):
- FN1 (fibronectin 1)
- HSPA5 (heat shock protein family A (Hsp70) member 5)
- COL1A1 (collagen type I alpha 1 chain)
- GAPDH (glyceraldehyde-3-phosphate dehydrogenase)
- MT2A (metallothionein 2A)
- TMSB10 (thymosin beta 10)
- CXCL8 (C-X-C motif chemokine ligand 8)
- PABPC1 (poly(A) binding protein cytoplasmic 1)
- IER3 (immediate early response 3)
- VIM (vimentin)
- PTMA (prothymosin alpha)
- TM4SF1 (transmembrane 4 L six family member 1)
- CANX (calnexin)
- ACTG1 (actin gamma 1)
- COL1A2 (collagen type I alpha 2 chain)
- MT1X (metallothionein 1X)
- RPL35A (ribosomal protein L35a)
- P4HA2 (prolyl 4-hydroxylase subunit alpha 2)
- ATP13A3 (ATPase 13A3)
- STC1 (stanniocalcin 1)
- COL3A1 (collagen type III alpha 1 chain)
- TMEM158 (transmembrane protein 158)
- ANXA2 (annexin A2)
- CAVIN1 (caveolae associated protein 1)
- SLC39A14 (solute carrier family 39 member 14)
- POSTN (periostin)
- LMNA (lamin A/C)
- ICAM1 (intercellular adhesion molecule 1)
- RPS8 (ribosomal protein S8)
- SRGN (serglycin)
- MARCKS (myristoylated alanine rich protein kinase C substrate)
- RAD21 (RAD21 cohesin complex component)
- ZNF292 (zinc finger protein 292)
- GNB1 (G protein subunit beta 1)
- TPT1 (tumor protein, translationally-controlled 1)
- WSB1 (WD repeat and SOCS box containing 1)
- PTK2 (protein tyrosine kinase 2)
- TMSB4X (thymosin beta 4 X-linked)
- MARCHF6 (membrane associated ring-CH-type finger 6)
- PJA2 (praja ring finger ubiquitin ligase 2)
- CALR (calreticulin)
- RASA2 (RAS p21 protein activator 2)
- LOC112694756 (uncharaterized LOC112694756)
- KMT2E (lysine methyltransferase 2E (inactive))
- RPL26 (ribosomal protein L26)
- PPP2R2A (protein phosphatase 2 regulatory subunit Balpha)
- USP3 (ubiquitin specific peptidase 3)
- SLC7A2 (solute carrier family 7 member 2)
- HYCC1 (hyccin PI4KA lipid kinase complex subunit 1)
- RRBP1 (ribosome binding protein 1)
- RLF (RLF zinc finger)
- HLA-B (major histocompatibility complex, class I, B)
- RPL8 (ribosomal protein L8)
- RPLP1 (ribosomal protein lateral stalk subunit P1)
- NPEPPS (aminopeptidase puromycin sensitive)
- RPL30 (ribosomal protein L30)
- OGA (O-GlcNAcase)
- RPL34 (ribosomal protein L34)
- GNAS (GNAS complex locus)
- NAP1L1 (nucleosome assembly protein 1 like 1)
- HIP1 (huntingtin interacting protein 1)
- TFG (trafficking from ER to golgi regulator)
- PXDN (peroxidasin)
- TPM4 (tropomyosin 4)
- CALM1 (calmodulin 1)
- SLC25A37 (solute carrier family 25 member 37)
- NAP1L4 (nucleosome assembly protein 1 like 4)
- RPS24 (ribosomal protein S24)
- SEPTIN7 (septin 7)
- TRIO (trio Rho guanine nucleotide exchange factor)
- PTGS2 (prostaglandin-endoperoxide synthase 2)
- COL6A2 (collagen type VI alpha 2 chain)
- RPL19 (ribosomal protein L19)
- KDM3A (lysine demethylase 3A)
- ARPC2 (actin related protein 2/3 complex subunit 2)
- RPL32 (ribosomal protein L32)
- TAF1D (TATA-box binding protein associated factor, RNA polymerase I subunit D)
- ANKRD10 (ankyrin repeat domain 10)
- SPAG9 (sperm associated antigen 9)
- RPL5 (ribosomal protein L5)
- LGALS1 (galectin 1)
- COPB2 (coat protein complex I subunit beta 2)
- HIF1A (hypoxia inducible factor 1 subunit alpha)
- RPS3 (ribosomal protein S3)
- EXT1 (exostosin glycosyltransferase 1)
- FSTL1 (follistatin like 1)
- WASF2 (WASP family member 2)
- HDLBP (high density lipoprotein binding protein)
- ARL6IP1 (ARL6 interacting reticulophagy regulator 1)
- PAPPA (pappalysin 1)
- SMAD3 (SMAD family member 3)
- CALU (calumenin)
- GOLT1B (golgi transport 1B)
- RPL28 (ribosomal protein L28)
- HLA-E (major histocompatibility complex, class I, E)
- ACTN4 (actinin alpha 4)
- SDC4 (syndecan 4)
- RAB1A (RAB1A, member RAS oncogene family)
- MYO9B (myosin IXB)
- RBM39 (RNA binding motif protein 39)

Gene list: (S)-Crizotinib_HS-578T
(S)-Crizotinib perturbation in HS-578T cell line (Tahoe Therapeutics)
